Gene set: BA-10-WH72_10uM
Species: Homo sapiens
Database: Harmonizome dataset NIBR DRUG-seq U2OS MoA Box Gene Expression Profiles
Description: Dose=10uM, 4-tert-Butyl-N-[4-chloro-2-(hydroxy-pyridin-4-yl-methyl)-phenyl]-benzenesulfonamide, Chemokine CCR9 Receptor Ligands targeting CCR9 (Novartis, 58646038)
Link: https://pubchem.ncbi.nlm.nih.gov/compound/58646038
Set type: drug perturbation
Association: gene-drug perturbation associations by differential expression of gene following drug perturbation
Measurement: gene expression by RNA-seq

Increased expression (10):
- MT1E (metallothionein 1E)
- MT2A (metallothionein 2A)
- RPS5 (ribosomal protein S5)
- RPL38 (ribosomal protein L38)
- RPL18 (ribosomal protein L18)
- RPS18 (ribosomal protein S18)
- RPS15 (ribosomal protein S15)
- RPS3 (ribosomal protein S3)
- EIF4EBP1 (eukaryotic translation initiation factor 4E binding protein 1)
- RPS29 (ribosomal protein S29)

Decreased expression (1):
GTF3C2
